Organism: Homo sapiens
Source: Enrichr library RNAseq Automatic GEO Signatures Human
Set type: genes differentially expressed between conditions of a GEO RNA-seq study

Up-regulated or higher (250):
ADGRL3, AFF2, AHSA2P, AIF1L, AMIGO2, ANKRD1, APOOL, ARL10, ARRDC4, ASF1B, ASPM, ATAD2, ATP11C, ATRX, BASP1, BIRC5, BLM, BRCA1, BRI3BP, BRINP3, BUB1B, C14orf132, C5orf46, CCDC14, CCDC88C,
CCND1, CCNE2, CCT5, CDC45, CDC6, CDCA7, CDON, CENPF, CENPH, CEP128, CEP78, CHAF1B, CHAT, CHM, CILK1, CLK2, CMTM7, CPLANE1, CPSF3, CSAG2, CSE1L, CSMD2, CSRP1, CXCL14, DARS2,
DCBLD2, DCTPP1, DENND5B, DEPTOR, DHFR, DHRS11, DIO2, DLGAP5, DMKN, DSCC1, DTL, E2F1, EFNB3, EML4, ENC1, EPHA4, ERBIN, ETV5, EXO1, FABP7, FAM133A, FAM20C, FANCI, FBXO32, FGFR2,
FLG, FN3KRP, FOXF1, FREM2, FRMD3, FUNDC1, FUT8, GAS1, GINS2, GINS4, GLCE, GLIPR1, GLUL, GOLGA8B, HAS2, HAS3, HAUS6, HELLS, HIF1A, HMMR, HOXB3, ID3, IGFBP5, INSYN2B, ITGA11,
ITGA4, JPT1, KCNIP1, KIF11, KIF14, KIF15, KIF20A, KIF20B, KIF23, KNL1, KNTC1, KPNA2, KRT81, LAMA1, LAPTM4B, LEF1, LMX1B, LPCAT2, LRP2, LY6E, MAGEA11, MAGEA2, MAGEH1, MAP3K1, MAPK9,
MCM10, MCM2, MCM3, MCM4, MCM5, MCM6, MELK, MEX3A, MYBL2, MYLK, NCAPG, NCAPG2, NCAPH, NDC80, NGFR, NHS, NPAS2, NREP, NRIP1, NUP107, NUP155, OFD1, OGDHL, PAQR4, PCDH19,
PCDHB10, PCDHB11, PCDHB12, PCDHB13, PCDHB15, PCDHB2, PCDHB5, PCDHB9, PCNA, PCSK1N, PDE1C, PDGFA, PDPN, PGK1, PHKA1, PHLDA1, PLEKHG1, PODXL2, POLA1, POLE, POLQ, POPDC1, POSTN, PREP, PRMT6,
PRSS35, PRTG, PSPH, PTN, PTPRJ, PTPRR, RAB3B, RAMP1, RBL1, RFC5, RGS20, RLBP1, RNASEH2A, RRM1, RRM2, RTTN, S1PR3, SALL3, SCN4B, SCUBE3, SEPTIN3, SEPTIN6, SFRP1, SHC3, SHCBP1,
SIMC1, SLC25A10, SLCO5A1, SMC2, SMC4, SMIM3, SMO, SOBP, SOCS2, SOSTDC1, SOX11, SPDL1, SRSF1, SRSF2, ST3GAL1, ST6GALNAC2, STRA6, SYNJ2, SYTL5, TCF7, TENM1, TGFA, THSD7A, TIMELESS, TK1,
TMEM59L, TMOD1, TMPRSS5, TOP2A, TOPBP1, TRIP13, TTYH2, TXNIP, TYMS, UQCC2, VANGL2, VAT1L, VRK1, WDHD1, WDR76, WNK3, WSCD1, XAGE1A, XAGE1B, ZMAT4, ZNF185, ZNF300, ZNF618, ZNF679, ZWINT

Down-regulated or lower (250):
ZBTB5 FGF1 MED8 SLC2A1 LATS2 GFRA1 GFPT1 CDHR5 EIF2AK3 DNAJC25 LINGO2 IGFBP3 SIRAL2 SNIP1 GABRA2 RAB3A VCY DNAJC6 CYTH3 ZFP36 DUSP10 DNALI1 TGFB3 S100A2 PAGE5
SLC47A2 CDR2 SNX33 DUOX1 EPHA6 FBN1 ACBD3 LONRF2 AC006978.6 SEMA6D ING1 USP49 P3H2 SUSD6 HLA-E ALDH3A1 CP PRSS12 GPR37 HEY1 DOCK3 ANKRD30BP2 TCN2 NALF1 SEC24D
ERCC5 DNAJB2 SFRP4 NTRK2 WASF2 SPTY2D1 SGK2 PPL IL31RA PCDH18 SEMA5A CPED1 CITED2 EPDR1 PEG10 CD27 HILPDA CPA4 ZXDC PTGS2 TSC22D3 CREB3L2 AKAP6 ZNF550 CDKN1A
TLL2 TUBA4A ABCG1 HMOX1 ROBO2 NIPAL3 MTF1 ATF3 SLC4A4 GPRC5A ABHD4 NUAK2 MXD1 AC063976.7 MTUS1 CCN1 EPB41 SIAH2 DNAJB9 C13orf42 H2BC21 CCDC85A ICAM1 TPRG1L ABLIM1
GABRP SCD SERP1 SPDYA APBB2 RASSF1 SLC46A1 HRH1 CDH3 PPP1R15A PROS1 IRS2 FOXJ3 ARMCX2 DFFB MYADM SLC15A1 AMOTL1 SLIT3 PIM1 GPN2 EFNA1 HSPA5 ZNF805 IFI6
PIK3AP1 SYT11 KLHDC10 SQOR CHST6 SERPINE1 DCUN1D2 GPR63 CLU TMEM40 TPPP C22orf23 FRMD6 ASS1 C5AR1 FSTL1 ALPK1 FAM114A1 FHIP1A STOM LIPG IGFBP7 PMM2 NT5E YKT6
SNAP91 PARM1 JUNB FOSB KRT16 LRRK1 GOLGA7B C1orf174 EYA2 SELENOM COPB1 XBP1 GPR135 TENT5C RPE65 RHOB DUSP1 TRIM9 ATF7 CACNA2D2 CLCN6 NDEL1 ANKRD10 NMB ANKRD61
SLC2A3 OSBP CFI ZBTB43 HHLA1 INSIG1 GJA1 HK2 ADAM23 C1orf52 ADM OXTR BCHE WLS SGK1 BCO2 NRCAM RAC2 HYPK LRP1 SRPX2 JAG1 CHAC1 TMBIM1 NOCT
SLC47A1 MYLIP SCGB3A2 SDC4 SCG2 ALDH3A2 POLR3D GPR158 DIRAS3 EGR2 IRGQ KCNK1 HEATR5A RP5-994D16.11 KCTD7 PDP2 LINC02693 CNTN1 ARHGAP29 HERPUD1 MAF KLF6 CLDN18 COPB2 ITPR1
ADGRG6 AL354822.1 NR1D1 SLC35E1 BFSP1 ANG FBXL2 EDN2 KLF2 HTR7 PRODH DCUN1D3 FSTL3 DAPK2 SCN3A VCY1B SPSB1 LRRC2 SPAG17 ZNF460 PKMP3 SERPINA3 PER1 DDIT3 BCL6

Gene set: Elucidating Microrna-203 Biological Processes GSE119711 1
Study: GSE119711
